Set: NDUFS5
Species: Homo sapiens
Database: Harmonizome dataset CM4AI KOLF21J CRISPRi Gene Perturbation Atlas
Description: NADH dehydrogenase (ubiquinone) Fe-S protein 5, 15kDa (NADH-coenzyme Q reductase). This gene is a member of the NADH dehydrogenase (ubiquinone) iron-sulfur protein family. The encoded protein is a subunit of the NADH:ubiquinone oxidoreductase (complex I), the first enzyme complex in the electron transport chain located in the inner mitochondrial membrane. Alternative splicing results in multiple transcript variants and pseudogenes have been identified on chromosomes 1, 4 and 17. [provided by RefSeq, May 2010] (NCBI Entrez Gene Database, 4725)
Set type: gene perturbation
Association: gene-gene perturbation associations by differential expression of gene A following perturbation of gene B
Measurement: gene expression by RNA-seq

Increased expression (200):
FER1L6, HES3, TNK1, PGBDF, OSGIN1, AZGP1, VSTM2B, PROB1, KCNJ8, ZNF662, PRSS41, PGAM4, SIX3, SIX1, IPO11, FAM187B, LRRD1, AKAP14, SIGLECL1, GCDH, PAX6, FETUB, NUGGC, FAM216B, CYP26A1,
CORO6, TRPC5OS, DENND6B, MYL5, PMCH, EMCN, B3GNT9, LGR5, PCDHB6, ADAD2, RBM6, PAIP2B, LCN15, SMIM5, CPB2, DLX4, PHYHIPL, LEP, NTRK1, CIROZ, H2BC1, CES4A, RPL10A, ST6GALNAC1, ACER1,
DNAAF1, SRGN, SPRR2F, LOC112694756, NTMT2, CFAP157, EPCIP, AGA-DT, REELD1, RAMACL, H3C14, MEIOSIN, CFAP97D1, ALKAL1, FMO3, TMPRSS5, TMPRSS4, NXPE1, IRF4, CLDN2, CFAP99, TM6SF1, SMPDL3A, CES3, TAS2R4,
C10orf67, LRIT3, AWAT2, GNB1L, ZNF705A, PRDM7, CSAG3, PCDHGC3, EXOC3L1, APOBEC4, REC114, GPR6, MAB21L2, CLEC18C, EGR3, ZFP92, SLC31A2, FSHR, ITGA11, IL9R, TPPP3, MUC16, HCLS1, PCDHGA8, OXGR1,
OR56A3, TCEANC, ANKRD61, SCT, CALHM1, PHOX2A, GABRR1, SIGLEC12, PRSS38, TM4SF19, GBX1, C22orf31, ADRA2B, FCER1G, CCDC175, LRRC26, OR52N4, DDI1, KCNA7, OPTC, NR5A1, UBXN10, CISH, SLC38A9, TRIM7,
NOTCH4, TSPAN16, ERVV-1, PHACTR3, OR1B1, DCST2, GPRC5A, RUFY4, KCNK15, TAS2R46, TGM7, EXOSC5, C5AR2, CHAF1B, SULT1C3, CLCNKB, FADS6, FUT1, ZMYND15, CASS4, NPPA, AZIN2, NRSN1, CD3E, PSD2,
NEUROD1, C5orf46, NPAS4, PCDHGB4, CABP5, NLRP7, KIF12, CLNK, ZNF534, VWA8, GNAZ, FASN, APH1A, SLC6A11, H4C13, USP3, MVP, HLA-DRA, THOC2, RPS18, HDAC4, HEXD, ELMOD2, PRKG1, DOCK7,
ZBTB9, TMEM175, NBPF15, SRFBP1, VWDE, AHCYL1, WDR19, CDC40, IER2, ABHD18, PDPN, SLCO4C1, OLFML2A, STIL, ST6GALNAC5, PPP2R2B, MTX2, LRSAM1, HS6ST2, PRKCE, CRIPT, PHACTR4, PRKCSH, MYBL2, MRPL39

Decreased expression (105):
ZNF776 CARD14 ADAMTS17 AGA TM7SF3 ADAMTS14 WNT9A UQCC6 FOXH1 BID YAF2 NDUFS5 MT1F USP31 C5orf58 TMEM63A MARCHF3 INVS ENTPD4 SLC22A3 ADPGK HNRNPA1L2 OFD1 EPB41L1 NIBAN2
CEACAM19 ESRP2 LRRC66 MTSS1 SERP2 DSC3 PLXNA4 UNC5CL STOML1 PCDHA12 ANO1 METTL14 ZCCHC24 PWWP2B CD40 TMBIM4 ARHGAP28 PAH OPA3 SQSTM1 ADAMTS15 BGN HGF RUNDC3A HSPA5
TBX15 PCDHB15 PNPLA5 ESR1 PPM1M NBPF14 ACTA1 MEI4 TFF3 AKAP3 PROKR1 NRBF2 MARCHF10 PCDHGB7 VANGL1 LRRIQ3 CDH10 ENTPD3 IL11 ALS2CL SHISAL2A LOXHD1 LINC02798 SYT15B C17orf100
GABRG2 OLFM3 CA7 B3GALT2 C2orf80 B3GNT8 BTBD19 IGSF6 OR52A1 ASCL5 SHISA3 TTC29 SLC5A5 RGS7BP LRFN5 KIAA1217 C8orf33 GPD1L ZNF536 NUCKS1 CKS1B KIT YIPF5 DPP8 NENF
RMP24 MORF4L1 CHST10 PRICKLE3 LRFN1
